Organism: Mus musculus
Source: Enrichr library RNAseq Automatic GEO Signatures Mouse
Set type: genes differentially expressed between conditions of a GEO RNA-seq study

Up-regulated or higher (250):
AC182748.2, Adgra2, Adnp, Agl, Ahnak, Akap13, Ambra1, Amot, Ankib1, Ankrd52, Ap2b1, Arhgef2, Arhgef9, Arid1a, Arid5b, Arl15, Atl3, Atp1a1, Atp6-ps, Atxn1, Atxn7l1, Bach1, Bcl6, Bkgd, Bnc2,
Cblb, Ccdc6, Ccnt1, Ccny, Cd247, Cd80, Cdh19, Cdh4, Cdk12, Cdk5rap2, Cdkl5, Cdkn1b, Cdon, Cdv3, Cela3b, Celf2, Cer1, Chd3, Col5a1, Col8a1, Creb5, Crim1, Csde1, Csnk2a1, Cyp2a4,
Dapk2, Ddx6, Deup1, Dhx9, Dnajb5, Dnal1, Dynll2, Dyrk1a, Ehbp1, Ehd2, Elf2, Ep300, Fam98b, Fgfr3-ps, Foxo3, Foxp1, Frmpd2, Fus, Fxr1, Gabbr1, Gcm2, Glul, Gm10015, Gm12895, Gm12896,
Gm12903, Gm12966, Gm14391, Gm14791, Gm15087, Gm17132, GM21961, Gm28437, Gm29072, Gm29736, Gm37515, Gm38356, Gm42785, Gm42857, Gm42927, Gm45038, Gm5108, Gm5884, Gm6563, Gm7367, Gm8778, Gm9387, Gm9531, Gm9762, Gm9930,
Gpr34, Grem1, Gvin1, H4c17, H4c4, Heg1, Hemk2, Hexd, Hipk1, Hipk2, Hivep2, Hook3, Hrc, Hspa4, Iffo2, Il6ra, Ino80d, Inppl1, Insrr, Irf2bpl, Kank2, Kcnj3, Kcnn3, Kdm4a, Khdc4,
Klf3, Klhl1, Klra2, Kremen1, Krt35, Lix1l, Lpp, Lrba, Lrp4, Lrp5, Luc7l2, Macf1, Maml3, Map1b, Map4, Map4k4, Mapk8, Marf1, Max, Mcu, Mdn1, Med1, Mid1, Midn, Mmp19,
Mtss1, Muc5ac, Myo10, Nars1, Nav2, Ncor2, Neo1, Nes, Nkain1, Nopchap1, Nucks1, Pafah1b1, Pakap, Pbrm1, Pdia3, Pgm5, Phf3, Pign, Pik3r1, Polr1a, Pon3, Pot1b, Ppp2r5a, Ppp3r1, Prrc2c,
Psat1, Psmd13, Rab11fip2, Rad18, Rad54l2, Rasal2, Rasgrf1, Retreg3, Rnf144a, Rnf150, Rnf24, RP23-154H18.2, RP23-402O17.1, Rpl38-ps2, Rtn4, Samd4, Samd8, Sesn3, Setd7, Sap130, Sh3bp2, Sh3d19, Six3, Slc30a10, Smg6,
Snap29, Sorbs1, Xdh, Spata19, Srp54b, Srrm2, Sympk, Syne1, Taf15, Tcf20, Tectb, Tie1, Tmc2, Tmem269, Tmem72, Tnpo1, Tnrc6a, Tnrc6b, Trim33, Trim71, Ttn, Tulp4, Ubap2, Ubxn7, Umodl1,
Utp6, Utrn, Vdac1, Vmn2r-ps114, Vps13b, Vps13d, Vsx1, Vwa7, Wnk1, Xpr1, Ywhaz, Zbtb20, Zbtb33, Zdhhc19, Zeb2, Zfp1009, Zfp146, Zfp217, Zfp536, Zfp626, Zfp644, Zfp652, Zfp664, Zfp866, Zfyve9

Down-regulated or lower (250):
1700123O20Rik, A930003A15Rik, Abhd11, Abhd14a, Abra, Abt1, AC139131.1, Acad8, Acot8, Akip1, Akr1c13, Alox5ap, Amy1, Anapc13, Ankrd37, Apoe, Apol10b, Apol9a, Arl6ip4, Armcx1, As3mt, Atp5f1b, Atp6v0c-ps2, B4galt4, B4gat1,
Bag2, Bcs1l, Bglap2, Bhlhb9, Bphl, Calml4, Calr4, Casp1, Cav2, Cbr2, Ccdc166, Ccdc51, Cd14, Cd302, Cdipt, Cdk2ap1rt, Cdpf1, Cebpd, Chchd10, Chchd5, Chrdl1, Cntf, Coa6, Commd9, Cox14,
Cox5b, Cox6b1, Cox7a1, Creb3, Cryba4, Ctu2, Cxcl13, Cyb5a, Cyp4v3, Cys1, Dbndd1, Ddt, Ddx28, Dhps, Dmrt2, Donson, Dpcd, Dpt, Dtwd1, Dusp12, Dusp19, Dync1i1, Dynlt1b, Ech1, Ecrg4,
Eef1a1, Eid2, En1, Enho, Enpp3, Eola1, Exo5, Fahd2a, Fam180a, Fam204a, Fam89b, Fam98c, Fas, Fbxl15, Fkbp14, Foxs1, Fra10ac1, Fsaf1, G0s2, Gamt, Gcat, Gchfr, Gdpd2, Gfra4, Gm10240,
Gm10288, Gm10443, Gm13370, Gm14288, GM20390, Gm20775, Gm2237, Gm27029, GM28048, Gm2810, Gm29609, Gm5619, Gm7488, Gng4, Gorasp1, Gpn2, Hhatl, Hilpda, Ifi211, Ifi47, Igfbp6, Il12a, Kbtbd3, Khk, Kng2,
Kxd1, Lcat, Lgals3bp, Lmcd1, Sap25, Lrrc51, Lsm5, Lsm7, Magea9, Mb21d2, Mbip, Mcee, Mchr1, Mcpt8, Med10, Med30, Mest, Mien1, Morn2, Mrgprf, Mrm1, Mrpl14, Mrpl18, Mrpl23-ps1, Mrps12,
Mrps16, Mrps18c, Mrps34, Msantd3, Mss51, Mvb12a, Mvk, Myot, Mzt2, Naa38, Ndufa11, Ndufb10, Ndufb3, Ndufb4c, Ndufb6, Neurl2, Nme3, Nme5, Nr2c2ap, Nrn1, Ntaq1, Nthl1, Nxt1, Opn3, Oxld1,
Pam16l, Pcgf1, Pelo, Phf7, Pim2, Pold4, Ppia, Ppp1r35, Psenen-ps, Psmb3, Ptpn2, Ptrh1, Pus7l, R3hdml, Ramp2, Rarres2, Rcc1l, Rdh14, Rdh5, Rhoc, Rnase1, Rnaseh2c, Rnf113a2, S100a1, S100a4,
Sap18b, Saraf, Scn7a, Sco2, Sdhaf4, Sergef, Sft2d1rt, Siah1b, Slc25a45, Slc26a11, Slc30a6, Slc35b3, Slc46a3, Slc50a1, Sohlh2, Spdya, Spef1, Spice1, Srp54a, Ss18l2, Sting1, Stmnd1, Tbcb, Tcim, Tcn2,
Tinf2, Tmem107, Tmem141, Tmem202, Tmem203, Tmem53, Tmem62, Trac, Trex1, Tsen34, Txndc15, Ube2a, Ufsp1, Uqcc3, Vta1, Yif1a, Ypel3, Zbed3, Zbtb48, Zfp354c, Zfp566, Zfp59, Zfp948, Zfp973, Zswim7

Gene list: Circsamd4 Represses Myogenic Pur GSE136004 1
Study: GSE136004
